Organism: Mus musculus (genes given as human orthologs)
Source: ChEA3 benchmark signatures
Content: genes that go up after a single transcription factor is knocked out, knocked down or overexpressed (GEO study)

Genes (185):
AASS, ABHD17C, ADCY6, ADGRG6, ADGRL2, AGO1, AIF1L, ALX3, ANKRD50, ANTXR1, ANTXR2, ATG16L2, ATG2A, B3GLCT, BAMBI, BEND3, BMPER, CACNB3, CALCOCO2, CALR, CCDC25, CCN2, CCND2, CD24, CDH11,
CDH2, CDKN1C, CERK, CFC1, CHDH, CHST15, CLDN5, COL2A1, COL4A2, CPXM1, CRIP1, CRISPLD2, CRYBG3, CSRNP1, DACT1, DANCR, DKK1, DLK1, DLX2, DNA2, DPPA3, DUSP4, EHHADH, F2R, FAM171A1,
FARP1, FAT1, FAT3, FBN2, FBXL19, FKBP4, FN1, FOLR1, FOS, FREM1, FREM2, FZD2, GADD45G, GASK1B, GATA3, GLE1, GLIS3, GPAT3, GPSM1, GREB1L, H19, HAS2, HAS3, HEY1, HMGA2,
HOXD9, HSDL1, HTRA1, HUNK, ID2, ID3, IGF2, IGFBP3, IGFBP4, INA, INO80, IRGM, IRX3, IRX5, ISL1, ITGB5, KCTD10, KRT8, LCP1, LDOC1, LEFTY1, LEFTY2, LGALS3, LRP4, LRRN4,
LXN, MARCHF8, MBTD1, MEIS2, MEP1B, MEST, MEX3B, MKX, MMP9, MPP4, MPPED2, NAP1L1, NFKBIZ, NMB, NOD1, NR1I4, NRP1, NUAK1, PDK4, PGM2L1, PHACTR3, PHLDA1, PIK3R3, PITX2, PKDCC,
PLA2G7, PLAGL1, PLCD1, PMP22, PNPLA7, PRICKLE1, PRRX2, PTGER2, PTH1R, PTTG1, PXDN, RADIL, RAPGEF2, RBM46, RBM4B, RGS5, RIMKLA, RMND1, RNF128, RPS15A, SAMD9L, SELENOP, SERINC5, SERPINH1, SERTAD4,
SETD1B, SFI1, SFMBT2, SFRP2, SHROOM4, SLC25A24, SLC27A3, SLC35B1, SLC39A7, SLC40A1, SLC4A2, SMPDL3B, SNAI2, SNHG7, SOX11, SPTA1, SPTAN1, SRGN, SRRM2, STARD10, STYXL2, TAGLN, TATDN2, TBXT, TENM4,
TES, TGFB2, TGFBI, TM6SF1, TMEM132C, TSACC, TSHZ1, UACA, UBD, USP54

Experiment: TFAP2C KO MOUSE GSE45941 CREEDSID GENE 1488 UP
